Organism: Homo sapiens
Source: Harmonizome dataset Tahoe Therapeutics Tahoe 100M Perturbation Atlas
Set type: drug perturbation
Association: gene-drug perturbation associations by differential expression of gene following drug perturbation
Measurement: gene expression by RNA-seq

Increased expression (100):
- PDE10A (phosphodiesterase 10A)
- TENM1 (teneurin transmembrane protein 1)
- CENPF (centromere protein F)
- HSP90AA1 (heat shock protein 90 alpha family class A member 1)
- SMOC1 (SPARC related modular calcium binding 1)
- TRIO (trio Rho guanine nucleotide exchange factor)
- SINHCAF (SIN3-HDAC complex associated factor)
- TOP2A (DNA topoisomerase II alpha)
- HNRNPA2B1 (heterogeneous nuclear ribonucleoprotein A2/B1)
- SASH1 (SAM and SH3 domain containing 1)
- HSP90AB1 (heat shock protein 90 alpha family class B member 1)
- PTMA (prothymosin alpha)
- REV3L (REV3 like, DNA directed polymerase zeta catalytic subunit)
- FAT1 (FAT atypical cadherin 1)
- MATR3 (matrin 3)
- PCBP2 (poly(rC) binding protein 2)
- CTNNA1 (catenin alpha 1)
- PEG10 (paternally expressed 10)
- NAMPT (nicotinamide phosphoribosyltransferase)
- PRKDC (protein kinase, DNA-activated, catalytic subunit)
- XPO1 (exportin 1)
- CHD7 (chromodomain helicase DNA binding protein 7)
- MYH9 (myosin heavy chain 9)
- PCCA (propionyl-CoA carboxylase subunit alpha)
- CKAP5 (cytoskeleton associated protein 5)
- LPP (LIM domain containing preferred translocation partner in lipoma)
- SSBP2 (single stranded DNA binding protein 2)
- NFIA (nuclear factor I A)
- RAD21 (RAD21 cohesin complex component)
- SNAP25 (synaptosome associated protein 25)
- PABPC1 (poly(A) binding protein cytoplasmic 1)
- YWHAZ (tyrosine 3-monooxygenase/tryptophan 5-monooxygenase activation protein zeta)
- POTEF (POTE ankyrin domain family member F)
- HUWE1 (HECT, UBA and WWE domain containing E3 ubiquitin protein ligase 1)
- JAM3 (junctional adhesion molecule 3)
- SPTBN1 (spectrin beta, non-erythrocytic 1)
- DNAH5 (dynein axonemal heavy chain 5)
- TPM3 (tropomyosin 3)
- HSPD1 (heat shock protein family D (Hsp60) member 1)
- MIS18BP1 (MIS18 binding protein 1)
- HDAC9 (histone deacetylase 9)
- PELI2 (pellino E3 ubiquitin protein ligase family member 2)
- FCHSD2 (FCH and double SH3 domains 2)
- DYRK1A (dual specificity tyrosine phosphorylation regulated kinase 1A)
- MED13L (mediator complex subunit 13L)
- EEF2 (eukaryotic translation elongation factor 2)
- NUP58 (nucleoporin 58)
- TXNRD1 (thioredoxin reductase 1)
- SMC1A (structural maintenance of chromosomes 1A)
- LCORL (ligand dependent nuclear receptor corepressor like)
- IRS2 (insulin receptor substrate 2)
- VGF (VGF nerve growth factor inducible)
- FOXN3 (forkhead box N3)
- TPX2 (TPX2 microtubule nucleation factor)
- ATP8B1 (ATPase phospholipid transporting 8B1)
- PDE4B (phosphodiesterase 4B)
- GPRIN3 (GPRIN family member 3)
- CDH12 (cadherin 12)
- RTN4 (reticulon 4)
- UBR5 (ubiquitin protein ligase E3 component n-recognin 5)
- MKI67 (marker of proliferation Ki-67)
- PDS5B (PDS5 cohesin associated factor B)
- ROBO1 (roundabout guidance receptor 1)
- PITPNM2 (phosphatidylinositol transfer protein membrane associated 2)
- PALS2 (protein associated with LIN7 2, MAGUK p55 family member)
- KDM3A (lysine demethylase 3A)
- LIFR (LIF receptor subunit alpha)
- STK24 (serine/threonine kinase 24)
- NCKAP1 (NCK associated protein 1)
- PPARGC1A (PPARG coactivator 1 alpha)
- CCNY (cyclin Y)
- HNRNPDL (heterogeneous nuclear ribonucleoprotein D like)
- TBC1D5 (TBC1 domain family member 5)
- ECT2 (epithelial cell transforming 2)
- PPP6R3 (protein phosphatase 6 regulatory subunit 3)
- SPOCK1 (SPARC (osteonectin), cwcv and kazal like domains proteoglycan 1)
- TUFT1 (tuftelin 1)
- CAMTA1 (calmodulin binding transcription activator 1)
- PGAP1 (post-GPI attachment to proteins inositol deacylase 1)
- ANLN (anillin, actin binding protein)
- XRN2 (5'-3' exoribonuclease 2)
- TIPARP (TCDD inducible poly(ADP-ribose) polymerase)
- MARCHF6 (membrane associated ring-CH-type finger 6)
- DPYSL3 (dihydropyrimidinase like 3)
- PKM (pyruvate kinase M1/2)
- SYNE2 (spectrin repeat containing nuclear envelope protein 2)
- ARHGAP26 (Rho GTPase activating protein 26)
- PRPF8 (pre-mRNA processing factor 8)
- CALCA (calcitonin related polypeptide alpha)
- SNRNP200 (small nuclear ribonucleoprotein U5 subunit 200)
- DNAJC5 (DnaJ heat shock protein family (Hsp40) member C5)
- NCOR1 (nuclear receptor corepressor 1)
- FOXC1 (forkhead box C1)
- MTMR7 (myotubularin related protein 7)
- NUF2 (NUF2 component of NDC80 kinetochore complex)
- KDM1A (lysine demethylase 1A)
- CADM1 (cell adhesion molecule 1)
- HMGN2 (high mobility group nucleosomal binding domain 2)
- RPS18 (ribosomal protein S18)
- TUBB (tubulin beta class I)

Decreased expression (100):
NRG1, GPC6, SGIP1, ADARB2, IGFBP5, ESRRG, RIMS2, KIF26B, GPC5, TSHZ2, GBE1, RORA, STC1, MCTP1, NCKAP5, KCNB2, NKAIN2, PTCHD4, IGFBP2, NELL1, ZBTB20, KCNMB3, DOCK5, SNTG1, CACNA1A,
ST18, SMYD3, NDRG1, ACTG1, ASIC2, CAMK1D, EPHA6, CNKSR3, ERRFI1, SCG2, MYT1L, NBEA, COL22A1, P4HB, FGF14, STXBP5, KLHL29, LIMCH1, ZSWIM5, GOLGB1, KCTD8, EGLN3, HSP90B1, ASPH, SVIL,
EYA2, LINGO2, GRB10, LRFN2, GRIK1, EFNA5, MT2A, KCNJ6, HM13, SP100, CACNA2D1, BACE2, CNTNAP5, DENND4A, CDK13, SLC7A11, SEC31A, EGR1, SLC38A2, PARP14, MDGA2, NAV1, ANKRD36C, MYCBP2, ZSWIM6,
KCND2, ZFHX3, BCL2, CNTNAP2, RAB7A, NANOS1, SETX, FN1, PITPNC1, ARFGEF3, GMDS, AKAP12, TRAPPC12, HOMER1, ZBTB7C, TBC1D22A, RABGEF1, WSB1, BPTF, ZDHHC14, SIPA1L3, ZNF804A, TMEM165, ARIH1, RIGI

Gene set: Dapagliflozin ((2S)-1,2-propanediol, hydrate)_SHP-77
Dapagliflozin ((2S)-1,2-propanediol, hydrate) perturbation in SHP-77 cell line (Tahoe Therapeutics)
